# SLC35E2B

Organism: Homo sapiens
Source: CM4AI KOLF21J CRISPRi Gene Perturbation Atlas, Harmonizome

Up-regulated genes (225):
PCDHB4, HTR4, RIPOR3, ZMYND12, BRDT, RIN1, CD52, ISCA1, LIG4, LORICRIN, F2, GDPD3, SPANXC, APOBEC3H, ATP8B4, GRAP, WFDC11, OXT, GADL1, PAX7, PECAM1, MS4A6E, LTB, PPARD, GDAP1L1,
TNFRSF13B, KCNJ1, ABHD15, FAM240A, LIMS3, DEF8, VN1R1, ZIC1, GOLGA6A, CCN6, SIX1, ADGRE3, SLC16A11, RDH16, TDO2, CPN2, NIPAL2, SLC10A6, PIRT, SPHKAP, TMC2, COL4A4, CTSS, HSPB6, LOC114841035,
HMGCLL1, PRDM1, UBE2L5, AMDHD1, GPR37L1, SH2D4A, TPTE, CABP4, GNAT3, ITGAL, ZNF683, C2orf78, TMEM235, SPAAR, ADTRP, MAGEA4, R3HDML, MPL, KCNA7, SCNN1D, ERVV-2, C1orf232, DMRTC1B, NMUR1, PLCD4,
TCAP, CFAP100, TAF9, MAP3K19, CCNC, MFNG, DPP10, OCM, SRP54, KBTBD6, MMUT, OXGR1, MALT1, PAX3, TSPAN19, HLA-DQA2, ERAL1, PRG4, TNFRSF19, COX7A1, UPP1, PRR20G, C2CD2L, SLC39A12, PLAAT4,
PPP4R1, KIAA0232, CLEC1A, IGFL3, SPINT3, PTGER1, TRAF6, PCDH20, TMEM276-ZFTRAF1, LEFTY1, PPM1M, SHBG, EMC1, LRIT3, EXOSC3, SUMO3, CTXND1, OR9H1, MGAM2, NUGGC, BSND, S100A7, MON2, GPRASP3, AQP10,
ZSWIM2, FAM177B, ADGRG1, POLR2J2, WNT9B, PLB1, KDM4B, CLEC18A, PLK5, RPH3A, COX8C, PPP1R3G, CCL26, CPHXL2, TAS2R46, KLF2, TEX48, PRTN3, TMEM176B, THEMIS, TRPV5, DDC, SPATA46, GCNT3, SEPTIN12,
FAM9B, COL5A3, CLEC4G, ASIC5, SMIM43, SPINK4, ASAH2, BHLHA9, KLK6, TBX15, LPAR5, PCDHB15, SPRN, CA5A, C1orf87, SAYSD1, VNN1, EPPIN, LRRC45, CIBAR2, HGD, GDA, TBX3, AVPR2, SART1,
TIMP1, PLA2G15, C1orf105, COMP, TNIP3, LMO2, DLX3, IFNK, SLC25A14, C1QTNF9, CFAP299, BCO2, DRD5, FATE1, ASIC4, SUN3, ERAP2, SLC7A13, CCL19, RARRES2, MYL4, SCARA5, CTSF, ERVH48-1, PCDHB10,
CBLN1, ICAM5, HAPLN2, PABPN1L, CCNA1, PLA2G2A, SDR16C5, CRYGN, DNAJC25, MYBPHL, C17orf114, U2AF1L4, CSAG3, R3HDM2, GNL1, CHADL, OGG1, HSPA5, G6PC2, CCDC191, CELF3, IFIH1, DAND5, GAS2L2, TFEC
